Gene list: LJP006 HME1 24H-MK-2206-10
Species: Homo sapiens
Database: Enrichr library LINCS L1000 Chem Pert
Set type: genes differentially expressed after treatment with a drug or compound
Resource: https://clue.io/

Up-regulated or higher (112):
ABCA1 ABHD4 ACAT2 ACP5 ANKRD36B APOD ARMCX1 BASP1 BTG1 CA1 CADM1 CCDC92 CD55 CD9 CEMIP CFD CREBL2 CYP51A1 DAB2 DDX3Y DHCR7 DKK3 DRAM1 DUSP4 EGFR
EIF1AY F13A1 FADS1 FADS2 FDPS FGFR2 FOXO4 FYN FZD5 GABARAPL1 GADD45B GLRX GNB5 GOLT1B GPNMB GRN GULP1 HBB HBD HMGCR HMGCS1 HMOX1 HSPA2 HSPB8 IDH1
IDS IFI6 IGF2BP2 IGFBP7 INPP4B IRS1 IRS2 JAG1 KDM5D KLF11 LBP LDLR LEPROT LOC100272216 LSS MAF MAP7 MEIS1 MGLL MSMO1 MTSS1 NAV2 NPC1 NR2F2 NUAK1
NUPR1 PAPSS2 PLEKHA5 PROM1 PSPH RAB29 RB1CC1 RHOBTB3 RHOV RND3 RNMT SCD SERINC1 SERINC5 SFXN3 SGK1 SH3BGRL SIK1 SLC30A1 SLC38A1 SOD2 SQLE SQSTM1 ST6GALNAC2 STIMATE
STOM TGFBI THEMIS2 TPP1 TRAM1 TUBA1A TUBB6 VAT1 VNN1 WASHC4 WIPI1 WNK1

Down-regulated or lower (84):
SRM, NCAPG, KIF18B, KIF23, COL6A2, EZH2, MYCBP, SUB1, NDC80, NME1, PBK, TOP2A, MDK, MKI67, CCL19, SPAG4, MGP, SPC25, ALDH18A1, CDKN3, COL3A1, UBE2S, VCAM1, NET1, KIF20A,
CDC20, S100A2, PTTG1, CENPA, BUB1, ID1, AURKA, PFN2, NMU, SORL1, SLC16A3, DLGAP5, C1QBP, TTK, COL6A3, PRKCH, HMMR, SESN1, CCNA2, ATP11B, TPX2, BANF1, SFN, SUV39H1, CDC42,
PRDX4, DDIT4, PTPRN2, CCNF, PRMT1, MAD2L1, CAB39, POSTN, FGFR3, TMX2, TNC, AGR2, NEK2, BIRC5, PLK1, CDK1, SHCBP1, GTSE1, KRT14, UBE2C, PITX1, COL1A2, RPA3, COL1A1, CEP55,
ENPP2, ALDH1A3, KRT5, CDCA8, PIR, MRPL12, COL6A1, TACC3, DEPDC1
